SULT1C4
Homo sapiens, CM4AI KOLF21J CRISPRi Gene Perturbation Atlas, Harmonizome

Up-regulated genes (257):
OR2A25, CPT1B, ARL13A, ERICH3, G2E3, IMPG1, FABP1, ZYG11A, NPFF, MMP13, KANSL2, GLOD5, PPTC7, CYP2W1, CYP4V2, GCSAM, LAMB4, CALCA, CD226, SERPINA12, NR5A1, FHAD1, TBX1, CYP7A1, MDFIC2,
IZUMO3, GPATCH11, PCDHA7, SNCAIP, OPRM1, ETNPPL, CES5A, FCGR3A, TSPAN19, ZNF493, NKX6-2, SH3TC1, BHMT2, NDUFB6, GBA3, LOC124902436, NPIPA8, CXorf65, S100G, RSPH10B, EPO, PDCD1LG2, SOX14, EDN3, TAS2R50,
COX6A2, CFAP107, TUBA4A, ANKRD20A1, TP63, TNFSF13, ZNF804B, LILRA6, PCDHGB1, CYP26A1, ABCA4, CTF1, RGR, EXOC1L, HCN3, IL17REL, CACNG1, MYADML2, UCN, OVOL3, XCL2, IL6R, PLIN4, SLC46A3, TMPRSS11A,
OVOL1, KCNH7, IGSF3, CCDC121, FBXL22, NOTCH2NLB, DNAJC5G, GARIN6, CMPK2, COL18A1, MSMP, GYS2, PCDHB1, RGL3, TMEM176A, MOCS1, SQOR, DPP9, TPBGL, FCER2, RS1, IL25, HSF4, UROC1, SIGLEC1,
VTCN1, TMEM259, HLA-DMB, FOXL1, F3, APOBEC1, RIMKLB, PRM1, OR10A4, GOLGA8M, CAMK2A, WNT16, ATP10B, COPB2, KRTAP8-1, TBXT, PTGER1, DMAC2L, RFNG, RND2, SESN2, RANBP3L, RNASE9, NMRK1, ANKRD39,
NXPE4, F8A3, OR1L6, ISLR, SPINK4, ZNF726, WFDC5, ADAT3, SYT17, UTP3, PRAP1, SECISBP2, PADI4, IRX5, PZP, HTR1B, GPRC5D, CRH, POTEI, TXLNB, TBATA, DRC1, IKBKG, COLGALT1, POSTN,
DNAH8, RAB28, NPHS2, MAP3K7CL, BSX, CREB3L3, ELOVL4, MYMK, PIWIL1, TSHZ1, PTPMT1, SLC6A13, COX8C, FMC1, CYBB, LY86, PROKR1, SH2D3C, OPN5, CFAP206, IKBKB, ADAMTS18, ATP1A4, NPIPB9, SPDYE6,
PRPH, ZNF662, SLC22A9, HUNK, FCER1G, PABPC4, TMX1, PPAN, P2RX1, PMCH, DHFR2, PCSK5, SLCO1B1, ZACN, RREB1, MYOM3, OSCAR, FREM2, ALOX5AP, COL22A1, KRT15, MORN5, MYEOV, TBX10, SPATA9,
CLCA2, ZAP70, GBP6, CFAP20DC, CMBL, PDCD1, CASR, HPR, KCNE4, CFAP119, OTOP2, PPP1R14B, GRK2, LUC7L, ENPP7, MCM3AP, LIPK, TAF9B, GPR12, HS3ST3B1, GREP1, GJA4, ANKRD40, SLC38A3, ALB,
MTNR1B, PRR15L, DLEU7, MYH6, DBH, PLET1, ARID5B, SEL1L2, ST3GAL2, FBXO40, NANOS2, CKAP2, BRDT, MYH13, ARL5C, DENND5B, DMP1, PGA5, SERPINE3, SLC6A17, POTED, SPPL2A, APOBEC4, TAS2R43, CIMAP1D,
CDNF, NXPH3, FBXL7, ELFN1, LOC122526780, AGT, LY6K
